# Remodellers Brg1 Bptf Braf-Driven GSE129620 1

Organism: Mus musculus
Source: Enrichr library RNAseq Automatic GEO Signatures Mouse
Set type: genes differentially expressed between conditions of a GEO RNA-seq study

Up-regulated or higher (250):
Abcc1, Abcc4, Abhd4, Acaca, Acly, Acsbg1, Acsl3, Acss2, Adam10, Adcyap1r1, Adh7, AI607873, Akr1c18, Alas1, Aldh1l1, Aldh9a1, Ampd3, Angptl2, Ank, Ano3, Anpep, Ap2m1-ps, Por, Arhgef26, Arsa,
Atp1a2, Atp5l-ps1, Atp6v0a1, Avil, B4galt5, Bcl6b, Blvrb, Bmp2, Btg2, Cadm1, Camk2b, Cat, Ccbe1, Ccnd1, Cd9, Cdh2, Cers4, Ch25h, Col23a1, Creg1, Ctsd, Ctxnd1, Cygb, Cyp1b1, Cyp51,
Ddx3y, Dhcr24, Dnah8, Dnajc13, Dnm1, Ecel1, Edn1, Egr1, Egr2, Eif2s3y, Elovl6, Eml1, Enpp2, Enpp5, Epas1, Epha7, Errfi1, Exoc4, Fads1, Fads2, Fam78b, Fasn, Fbxo32, Fdft1, Fdps,
Fetub, Fgf2, Fmnl3, Fmo2, Fos, Frzb, Gaa, Gas7, Gbe1, Gbp2b, Gclc, Gclm, Gdnf, Gfra1, Gla, Gldn, Glo1-ps, Gm10123, Gm10259, Gm15801, Gm18180, Gm43442, Gm5446, Gm5537, Gm5884,
Gm6969, Gm7809, Gm8113, Gm8783, Gpc1, Gpnmb, Gpr137b, Gramd4, Greb1, Grem1, Gsta3, Gsta4, Gtf2ird1, Gucy1a1, Gxylt2, Havcr2, Heph, Hmga1, Hmga2, Hmgcr, Hmgcs1, Hmox1, Hsd17b12, Hsd17b7, Hvcn1,
Idh1, Idi1, Idi1-ps1, Igf2bp2, Il11, Insc, Insig1, Itgb3, Itgb4, Itgb7, Kcna6, Kctd11, Kctd12, Kdm5d, Kif1a, Klhl24, Klhl30, Klk9, Kpna2rt, Layn, Ldlr, Lgi2, Lgr6, Lif, Lipa,
Loxl3, Lpin1, Lpin3, Lrp8, Lss, Map7d2, Mmd, Mmp2, Mmp3, Mpv17, Mroh1, Msmo1, Mturn, Mvd, Nes, Nfasc, Ngfr, Nkd2, Nqo1, Nr4a1, Nrcam, Nrp2, Nsdhl, Nt5e, Nutf2-ps2,
Nwd2, Ogdhl, P2rx7, Parvb, Pcdh20, Pcsk9, Pcyt2, Pfkfb4, Pgd, Pla2g4a, Plin2, Pls3, Plscr1, Plxdc1, Plxna2, Plxnb3, Prdx1, Prdx6, Procr, Ptgs2, Rab11b-ps2, Rdh11, Reep3, Rnf157, Rnf24,
Rpa1, Rps12, Rragd, Sc5d, Scara5, Scarb1, Scd1, Scd2, Scrn1, Sema7a, Septin9, Sgk1, Spp1, Slc20a2, Slc22a23, Gda, Slc38a10, Slc38a6, Slc39a14, Slc4a8, Slc7a11, Snn, Acat2, Xdh, Sord, Sox6,
Sqle, Sqstm1, Srgap3, Srp54a, Srxn1, Steap3, Sulf2, Syt4, Syt7, Tafa5, Tgoln1, Tlr4, Tnfrsf23, Tnfrsf26, Tpp1, Trdc, Txnrd1, Uty, Washc2, Wdfy1, Wdr7, Wdr81, Zfp52, Zic1

Down-regulated or lower (249):
2310009B15Rik 2310022B05Rik A730049H05Rik Aars1 Abi3bp AC152063.15 Ackr3 Acot2 Adam8 Adm2 Adora2a Aldh18a1 Apobr Arl6ip4 Asns Atf4 Atf5 Aurka Basp1 Bdh1 Bmp4 Bst2 C130074G19Rik C1qa C1qb
C1qc C3 Cars1 Cav1 Cavin3 Ccdc80 Ccl2 Ccn5 Ccna2 Ccnb1 Ccnb2 Cd248 Cdc20 Cdc42ep5 Cdca3 Cdk1 Cdkn1c Cdkn2c Cdo1 Cebpd Cenpa Chac1 Chchd2 Chrd Cisd1
Ckb Cltb Cnn1 Coch Col1a2 Col3a1 Col5a2 Col8a2 Cox5b Cox6a1 Cox8a Cpxm2 Creb3l1 Cth Ctnnal1 Ctss Cwc22 Cwc22rt1 Cwc22rt2 Cwc22rt4 Cwc22rt5 Cwc22rt6 Cwc22rt7 Cxcl5 Cyb5r1
Dact3 Dpep1 Efemp1 Lbp Eif4ebp1 Emb Epha1 Erdr1x Eva1b Eya2 Fabp5 Fads3 Fam174a Fam20a Fbln5 Fgl2 Fibin Fmod Fndc1 Foxc1 Fstl3 Fxyd6 Fzd2 Gabra3 Gadd45a
Gadd45b Gadd45g Gars1 Gas6 Gfap Gfra3 Glrx5 Gm12918 Gnai1 Gpc3 Gpc4 Gpx1 Gpx3 Grcc10 Gtpbp6 H1f2 H2bc4 Hapln1 Hspa9 Ifi27l2a Igf1 Igfbp2 Igfbp4 Igfbp6 Igfbp7
Il33 Il6 Irf7 Isg15 Itga11 Jdp2 Kank4 Kif23 Kpna2 Krt7 Lama1 Laptm5 Ldhb Lilrb4b Lox Lurap1l Lyz2 Maob Map3k7cl Mfap5 Mid1 Mpc2 Mras Mrc1 Ms4a4d
Msr1 mt-Co1 mt-Cytb Mthfd2 Ncam1 Ndrg1 Nfkbil1 Npr3 Npy1r Nupr1 Oas2 Id3 P4ha2 P4ha3 Palmd Parm1 Pck2 Pcsk6 Pdcd5 Pf4 Pgls Phgdh Pianp Plac9 Plk1
Plod2 Ccn3 Podn Pole4 Ppp1r14b Prag1 Prss23 Psat1 Psph Pstpip1 Ptx3 Pycr1 Rab28 Ramp1 Rasa4 Rasl11a Rassf1 Rgcc Rin1 Romo1 Rpl13 Rpl27 Rpl27a Rspo3 Saa3
Samhd1 Scel Scpep1 Serpinh1 Sh2d4a Shmt2 Shox2 Slamf9 Slc1a4 Slc1a5 Slc1a6 Slc3a2 Slc7a5 Snrpf Snrpn Sod3 Sorbs2 Sparc Srpx Srsf2 Stab1 Stbd1 Stc2 Susd2 Syt13
Tacc3 Taf15 Tars1 Tbxa2r Tgfb2 Timm10b Tinagl1 Tmem119 Tnfrsf11b Top2a Tpm2 Tpsb2 Tpx2 Trabd2b Trib3 Trir Txnip Ube2c Ube2s Ucp2 Vegfa Vegfd Vstm2b Wtip

Study: GSE129620
